Organism: Homo sapiens
Source: Enrichr library LINCS L1000 Chem Pert
Set type: genes differentially expressed after treatment with a drug or compound
Resource: https://clue.io/

Up-regulated or higher (78):
AASS ABCA1 ABCA2 ABCA5 ABCA6 ACTG1 ADH5 AKIRIN2-AS1 AKT3 ALDOB AMDHD2 AMT AMZ2 ANKRD12 ANXA2P1 ANXA2P2 APBB2 APEH AQP1 ARHGAP25 ARHGEF3 ASIC2 ATRAID BAG4 BBX
BFAR BHLHE40 BLCAP BNC2 CACNG4 CAPRIN1 CASKIN2 CCL5 CCNB1 CCNF CCR9 CD81 CDH15 CDHR1 CEACAM5 CENPI CLN3 COBL CREB1 DDX18 DTL DYNC2LI1 EDEM3 EHMT1 ELL
EP300 ERGIC3 ERLIN1 FDFT1 GAPDH GLI2 H2BC8 HNRNPH2 IQGAP1 KCNK1 LOXL1 LYRM1 MBNL2 MISP PKP3 PMM2 PROS1 PTK2B RAC2 SH3BP5 SMC1A SPEN SYNGR3 TMEM258 TP53
UBQLN2 USP14 ZYX

Down-regulated or lower (65):
- ABR (ABR activator of RhoGEF and GTPase)
- AHCYL2 (adenosylhomocysteinase like 2)
- ALDH3B1 (aldehyde dehydrogenase 3 family member B1)
- ALDOA (aldolase, fructose-bisphosphate A)
- ANKRD2 (ankyrin repeat domain 2)
- ARHGAP33 (Rho GTPase activating protein 33)
- ARHGAP35 (Rho GTPase activating protein 35)
- ARL6IP4 (ARF like GTPase 6 interacting protein 4)
- ARSD (arylsulfatase D)
- ASB8 (ankyrin repeat and SOCS box containing 8)
- ATP2A3 (ATPase sarcoplasmic/endoplasmic reticulum Ca2+ transporting 3)
- ATP6V1D (ATPase H+ transporting V1 subunit D)
- AXIN1 (axin 1)
- BCAR3 (BCAR3 adaptor protein, NSP family member)
- BCL6 (BCL6 transcription repressor)
- CACNG1 (calcium voltage-gated channel auxiliary subunit gamma 1)
- CACNG2 (calcium voltage-gated channel auxiliary subunit gamma 2)
- CAPN9 (calpain 9)
- CCNC (cyclin C)
- CD4 (CD4 molecule)
- CD7 (CD7 molecule)
- CDC6 (cell division cycle 6)
- CHCHD7 (coiled-coil-helix-coiled-coil-helix domain containing 7)
- CLCNKB (chloride voltage-gated channel Kb)
- CMA1 (chymase 1)
- CPSF7 (cleavage and polyadenylation specific factor 7)
- CRYBB1 (crystallin beta B1)
- CXCL2 (C-X-C motif chemokine ligand 2)
- DENND1B (DENN domain containing 1B)
- DNAJB2 (DnaJ heat shock protein family (Hsp40) member B2)
- EBP (EBP cholestenol delta-isomerase)
- FAM120A (family with sequence similarity 120 member A)
- FBRS (fibrosin)
- FRZB (frizzled related protein)
- FZR1 (fizzy and cell division cycle 20 related 1)
- GABRG2 (gamma-aminobutyric acid type A receptor subunit gamma2)
- GAPDH (glyceraldehyde-3-phosphate dehydrogenase)
- GAS7 (growth arrest specific 7)
- GFI1B (growth factor independent 1B transcriptional repressor)
- GPR161 (G protein-coupled receptor 161)
- GPR37L1 (G protein-coupled receptor 37 like 1)
- HBB (hemoglobin subunit beta)
- HYOU1 (hypoxia up-regulated 1)
- IGFALS (insulin like growth factor binding protein acid labile subunit)
- IKBKB (inhibitor of nuclear factor kappa B kinase subunit beta)
- KCND2 (potassium voltage-gated channel subfamily D member 2)
- KIFBP (kinesin family binding protein)
- KLC2 (kinesin light chain 2)
- KYAT3 (kynurenine aminotransferase 3)
- MLLT11 (MLLT11 transcription factor 7 cofactor)
- MNAT1 (MNAT1 component of CDK activating kinase)
- NET1 (neuroepithelial cell transforming 1)
- NR2E3 (nuclear receptor subfamily 2 group E member 3)
- NRP1 (neuropilin 1)
- NVL (nuclear VCP like)
- PDE4DIP (phosphodiesterase 4D interacting protein)
- PHC1 (polyhomeotic homolog 1)
- PPP1R14B (protein phosphatase 1 regulatory inhibitor subunit 14B)
- PTMA (prothymosin alpha)
- PTPN21 (protein tyrosine phosphatase non-receptor type 21)
- TNFRSF11B (TNF receptor superfamily member 11b)
- TRAPPC6A (trafficking protein particle complex subunit 6A)
- UBR5 (ubiquitin protein ligase E3 component n-recognin 5)
- WBP1L (WW domain binding protein 1 like)
- WIPF2 (WAS/WASL interacting protein family member 2)

Gene set: CPC010 MCF7 24H-BRD-K06765193-10.0
